Organism: Homo sapiens
Source: Harmonizome dataset LINCS L1000 CMAP Chemical Perturbation Consensus Signatures
Set type: small molecule perturbation
Association: gene-small molecule associations by differential expression of gene following small molecule perturbation
Measurement: gene expression by L1000 assay

Increased expression (214):
CAPN6, PNLIPRP2, ABCD2, TRNAU1AP, FABP6, SBSPON, SDF4, STX2, MZT2A, G6PC3, MRPL40, SDF2L1, CYB561D2, ARL14, EIF4EBP1, ENOSF1, NAA80, EMP3, TAPBPL, NME4, PDIA2, FZD2, DHX58, DNAJC7, PEX26,
H2AC8, EPS8L1, NDUFAF3, FGF2, PITPNC1, GCG, CXXC4, FAABTP, LONP1, SLC4A4, TRMT2A, MS4A12, SLC2A11, SORCS3, BCO1, NETO2, GUCA2A, OLAH, SLC26A3, CTNND2, SMIM2, TUBAL3, SECTM1, KCNE1, VAMP5,
ANTKMT, PPP1R3C, COMT, LIPF, RYR3, RHBDL1, TBX1, TRMU, PLA2G10, ADGB, OSBPL1A, THOC5, UGP2, AGBL2, FOXD1, SOSTDC1, SMPD2, KXD1, TAS2R8, ORC3, RAD52, GPR162, ZC4H2, UCK2, NRN1,
HOMER3, SCAMP4, OSGEPL1, NKX3-2, COLGALT2, GDNF, TRADD, MRPS18B, DGKE, MRPS34, IFT38, PHKA1, CBY1, IQCH, GALR3, RAB36, GSTT2, CNPY2, PCBD1, METTL5, NIF3L1, PAX6, MANBA, RSPH14, TRMT2B,
NDUFA9, HOXB9, ASTN1, SYNJ2BP, SLC4A8, P2RY4, BMERB1, GUCA2B, SEMA6A, KRT37, SLC28A2, AMZ2, EMC9, UGT2A3, OXLD1, INSL5, BAIAP3, ZG16, PIGL, CCHCR1, DIXDC1, BCAR3, GKN1, COL9A3, ZBTB33,
FAM120C, KRT20, TRIP13, FRK, SSR2, SMO, ATP1A2, IL1R2, COQ8B, DDT, TPD52, HHLA2, GATB, H1-10, GTPBP10, GIP, RNF186, MRPL46, MRPL58, LRP2, ALOX12B, WNT1, CALML5, UFC1, GRAMD1B,
CIB2, MCF2L2, TRIM9, GAK, FOXF2, HOXB8, HEXA-AS1, CYP2F1, FAM234B, NAGPA, ECI1, NEIL3, REG1A, TPSG1, B3GALT5, MAP2K6, PRORP, PROM1, SULT1B1, LGI1, CHRNA6, CALML4, CCDC144A, RGS11, TACO1,
PLEKHA1, CDY1, H3C1, MAGIX, DYRK4, COL4A6, AFF3, UBE2L3, MCRS1, HILPDA, STK39, CPLX2, ZEB1, DIDO1, IL19, RANBP1, TLL1, CLCN5, MAGEB1, FOXF1, PPY2P, NR5A2, GTF3C3, ZNF205-AS1, MARS1,
DNAJC10, SSX2IP, CCDC82, POLR2C, COPS6, THAP7, MPG, NT5M, FAM90A1, CPLANE2, UBE2I, HEMK1, RORC, NME3

Decreased expression (206):
TRIB1 GSTZ1 KDM5B FOSB JAG1 ACBD3 RAB2A PTPN1 ATMIN C2CD2L CCNA1 CELSR2 AMOTL2 RAB6A RAP2B RAP1A FAT2 SAMD9 PRKCI APPBP2 ITGB2 ANKRD12 WDR26 THOC1 PIK3CD
WDR47 SLC4A1 SNCA EED ZNF672 EPS15 MYL12B PARP1 SLAMF1 IL1RAP ALS2CL PPP2R1B GMNN KIF21B FOXO1 WT1 SOS2 ATP6V1A SUSD6 GAPVD1 TM9SF2 EHD1 ARID4A RRP8 EPB41L2
VAPA YTHDF3 EGR3 CD74 UBE2D1 EIF4A2 TAF2 CYTH1 EPB42 MED4 SMARCA4 PPP1R16B CYRIB LAT2 FBXO34 MAP3K4 ZCCHC14 GCA GCH1 MMD DEFB1 ACSL1 ATP8A1 RNF144A BDH1
ATP6V1B2 LINC00667 USP32P2 RGS3 E2F3 PPP4R1 SRSF11 PPP2R2A FRAT1 LGALS8 ICAM3 DUSP7 PTPN21 LAMC2 INTS8 GUCY1B1 RPL7 SHROOM2 HLX CLDN16 MAF RDH11 ATP13A3 KLK11 SPART
CCDC7 OTUD4 NAA50 MBIP C9orf78 DHCR24 NPTN DAAM1 ALAS2 TRIP10 LTA AHSP CLDN1 FBXO46 BCAT2 ZNF443 AKAP11 SELENOP TCAF1 MPZL1 CCL20 LBH RSF1 THAP12 NPR1
LRRC40 PAX8 PRP4K PCYOX1L ZBED2 OSBPL9 ANKRD49 COL4A1 STX3 ITGB3 GFPT2 GSTM2 NOX5 ATP1A1 ADARB1 BACE1 NCOA3 AREL1 BTN2A3P LIF IFNGR1 TNS1 TJP1 PRRC1 PTBP2
DLGAP5 ZEB2 PLAGL2 HIPK1 MSH6 LHFPL6 MAPK1IP1L CRISP3 PLA2G15 CBLB IL32 SLC12A8 BRPF1 ALDH3A2 RBM25 GLDC CSNK2A1 PHLDA2 MARK4 TLL2 MYL12A ARL8B MYCBP2 EGR1 CAPZA1
MICU2 EIF4EBP2 ALDH6A1 ZNF337 DVL3 PROSER1 NID1 RTF1 ZC3H12A HECTD4 NHS APOA1 AP1G1 LZTS3 CRISPLD2 ADAMTS5 AP5M1 PIK3C2A PSMG2 RGN CCNA2 GADD45A EPHA1 SMC3 DGKI
PPP1R13L CLK4 TSPYL4 HAS1 DENND1C PPA1

Gene list: BRD-K69585439
